# KIN001-269

Organism: Homo sapiens
Source: Enrichr library LINCS L1000 Chem Pert Consensus Sigs
Set type: genes differentially expressed after treatment with a drug or compound
Resource: https://maayanlab.cloud/sigcom-lincs/#/Download

Up-regulated or higher (247):
ENO2, CGGBP1, ICAM2, KCNN2, PCTP, BCHE, SH3BGR, OARD1, THBS1, HSD11B2, RNASE6, MB, ADORA2B, PAK1IP1, PCCA, GINS2, CES1, RRP8, MNAT1, TCEAL9, COX17, SRC, ACP6, BHLHE41, BBOX1,
HSD17B8, PLN, GMDS, FABP5, COCH, NBN, CHP1, SERPINI1, SLIRP, DACH1, ADH1C, ID3, TMEM50B, SAMSN1, ZBTB38, HAT1, ARMCX6, PADI2, MAGEA6, PEG3, CXCL8, NES, PGAM1, CAST, HLA-DQA1,
TOX, RFC4, ITM2A, TARBP1, ABLIM1, GLUL, IFI44, SERPINB6, P4HA1, IFI27, TCEAL4, APOA2, SDHAF3, ARHGAP26, SNRPG, PITX1, LIMCH1, SCD, STEAP1, CETN3, NRN1, CDK1, LGALS9, KRT6A, PMP2,
PTPRK, DNAJC9, GTPBP8, DRC9, MRPS16, IGLL1, SLCO1B3, KDM3A, THY1, POPDC3, CLDN8, MAP2K6, TNFAIP3, CDC20, SAMM50, SSR3, PSMD10, ZBTB10, HMGB2, MIS18A, NME4, CALML3, CHL1, CLEC11A, EXOSC4,
CCND2, POSTN, RCAN1, SERPINB3, TBX2, ARHGDIB, SPDEF, MSMO1, SLC5A6, ST3GAL6, PCDH9, JAG1, RCN1, LSM5, NUP85, AK4, TOX3, MAL, LRRC8B, ST8SIA4, NR2F1, RARRES1, B4GALT6, ALDH3A2, TAF9B,
PRDX4, CLIC1, NEBL, MCTP1, UBE2G2, F8, PDE8B, IFI6, AP1S2, TMEM47, SSBP2, BARD1, TFDP2, NCAM2, LTBP1, FCGBP, PECR, ITPR1, DES, MRPL23, ABCG2, ADK, IFIT1, FAM162A, MRPL48,
ISG15, BATF3, CRELD2, WWTR1, CYP4B1, OAS1, PODXL, ACTA2, DCUN1D4, LYRM4, SIGIRR, AOC1, ACOX2, VEGFA, ALDH3B1, LCP2, HDAC9, EPHX1, S100A7, PTN, FAM107A, BAMBI, PCOLCE2, THBD, PLAT,
RGS1, NDUFB7, GFAP, HERC6, HILPDA, NDN, CCNF, PLGRKT, CEACAM5, NME1, RFC2, RPA3, CA12, SLC39A8, DHFR, TYRP1, SELE, METRN, RAI14, FGFR4, CHEK1, MEF2C, TM4SF1, AHCY, PER2,
PBX1, IMPDH2, CXCL5, KYNU, MREG, MARCKS, LEFTY1, S100A14, GUCY1B1, AZIN1, PAICS, IFI44L, ADD3, GGH, PGGT1B, MLF1, CLNS1A, GGCT, PJA2, SPRED2, SLC39A4, HAS2, HEY1, TRIP13, SFN,
KRT13, MLPH, SORBS1, ID4, UBE2C, MAGEA3, RBBP4, PSMG1, LMCD1, ANXA6, NUP93, STC1, ALDH3A1, KRT5, SYNM, TEX30, UBL5, RBP1, CBR3, SCO2, FABP7, ASPN

Down-regulated or lower (242):
SIDT2, PRDX2, CADM1, SLC38A2, PPP2R5E, F13A1, TRIB1, CDIPT, SLC7A1, SLC35E2B, BAZ2B, GULP1, HOXC6, SMCHD1, PLA2G2A, KRT17, HSPA9, LTBR, CDKN1A, TRIB3, USP33, HK2, ARNT2, MICU2, CPA4,
FBXO21, WDR13, RABEP2, OPN3, MMP7, ASS1, ALOX5, S100A12, PTPRE, CDK19, L1CAM, ARHGEF5, ANXA3, DSE, ARG2, SMARCC2, BCL7A, ARG1, ITIH5, SOD2, NUPR1, NBPF10, PIK3C2B, DST, BTBD3,
IFITM3, NNMT, SEZ6L2, MET, HSPA8, CREBBP, PPARG, IRS2, PHACTR2, DCLK1, SFTPB, CHGB, TMEM165, PGRMC2, RAB8A, TFAP2A, PLBD1, GLYR1, GAB2, PXDN, CTSA, ATP2A3, PDIA3, CASP8, ANXA4,
ASNS, DYNC1LI1, AP3D1, HECA, ZDHHC17, OSBPL3, CD70, FBN1, INHBE, IL1R2, MT1E, LARP6, SUPV3L1, PRR15L, REV3L, PRSS3, PRRC2C, KLHDC10, VAMP1, STAP2, CUX1, SPON2, LDOC1, NADK, GDE1,
CDS1, FBLN1, OSBPL10, MAP1LC3B, SFRP1, TLE4, SECISBP2L, BICC1, TIMP1, PSG5, PAFAH1B1, FADS3, NOTCH2, CD55, IL32, OAZ1, PLEKHM1, TMEM259, GOLGA8A, XYLT1, TESK1, WTAP, SCUBE2, EXT1, PTGIS,
RUNX1, DRAM1, MAVS, KRT18, HMOX2, LGALS3BP, BASP1, S100A4, MGRN1, FRY, MAEA, NPTX2, LRP10, COL4A2, ELANE, SOCS1, MFAP5, HBP1, MAP3K7CL, CYP11A1, HLA-G, SERPINB7, NMT2, TGFBI, SLC38A1,
TRIM22, WASF1, KIF14, RAD23B, PPL, STIP1, GLS, CPE, ADCY9, PKN2, SPOCK1, STAT6, IL1R1, PHTF2, LYZ, CA2, STC2, DPP4, CPS1, ATP9A, SLC30A1, NFATC3, PPP4R3A, FZD6, PBXIP1,
CITED2, KANK1, SLC31A2, DMTF1, STAM, HAPLN1, GOLGA4, KLC2, MAN2A1, TGFB1, GPNMB, PCBP2, IRF8, MED13, HSD17B2, ITGB5, TGOLN2, CEBPA, MMP2, PI4KA, GRN, NIT1, CD72, ZNF83, ITGAM,
ABHD3, EIF1B, TPD52L1, OXTR, FABP4, ACSL1, PYCARD, CCN3, MBOAT7, IFI30, FGFR2, SULT1C2, PICALM, EDRF1, ACADVL, TARP, AQP1, SST, CD40, CHI3L1, EIF4G1, VPREB3, CAMP, MYOF, PPP1R15A,
GABARAPL1, MAP4K5, REXO2, IFRD1, DNAJA3, ALOX15B, ANKRD10, TENT4A, RTN2, TPP1, MTCL1, FOXJ3, EIF5A, SEMA3C, QSOX1, ORC1, TXNIP
